CPC019 VCAP 24H-BRD-K62818989-10.0
Homo sapiens, Enrichr library LINCS L1000 Chem Pert

Set type: genes differentially expressed after treatment with a drug or compound
Resource: https://clue.io/

Up-regulated or higher (55):
MRPL12 ESYT1 BTD HAX1 TCF12 NOX4 TTC23 ATP5MJ OTUB1 CCDC144A HOXB8 HAUS5 IL17RB NUBP2 AGPAT3 PLS1 TDRD3 POGLUT2 WSB1 IMP4 LIMCH1 CALU MEST CDK1 ETAA1
NR0B1 DLGAP2 CEP72 ADCK2 DNAH6 EIF1AX ATF2 ADAR CDKN2D ASCC3 SPAG7 DECR2 PPP2R5B CILP PPP2R5D ASIC2 IQGAP1 AURKA NPHS1 CYP4F11 AGPAT4 BCAP29 GPRASP3 CEP85 APOE
NR0B2 CAPRIN1 CLEC4A AKT1 BABAM2

Down-regulated or lower (30):
DNAJB5, EFCAB14, CR2, TPD52L2, ZNF862, HLA-DRA, SHB, CEP41, CASP3, MBNL2, SMNDC1, DCTN1, ELP1, FKBP4, BMP1, CNOT4, CREBL2, FBXO11, EED, ATM, CABIN1, C6orf62, TLE1, UBE3B, EML3,
TGFBR2, GART, CSPG5, COPB2, ASGR1
